CRCGN015_HEPG2_48H:J02
Homo sapiens, Harmonizome dataset Carcinogenome Chemical Perturbation Carcinogenicity Signatures

hydrazobenzene 33.99 um perturbation at 48 h in HEPG2 (Carcinogenome)

Set type: small molecule perturbation
Association: gene-small molecule perturbation associations by differential expression of gene following small molecule perturbation
Measurement: gene expression by L1000 assay

Increased expression (6):
- PACSIN3 (protein kinase C and casein kinase substrate in neurons 3)
- SCRN1 (secernin 1)
- GRWD1 (glutamate rich WD repeat containing 1)
- SYNE2 (spectrin repeat containing nuclear envelope protein 2)
- KLHL21 (kelch like family member 21)
- CDC45 (cell division cycle 45)

Decreased expression (3):
- LSM5 (LSM5 homolog, U6 small nuclear RNA and mRNA degradation associated)
- PSMD10 (proteasome 26S subunit, non-ATPase 10)
- MRPS16 (mitochondrial ribosomal protein S16)
